CRCGN015_HEPG2_48H:F21
Homo sapiens, Harmonizome dataset Carcinogenome Chemical Perturbation Carcinogenicity Signatures

caffeic-acid 10.94 um perturbation at 48 h in HEPG2 (Carcinogenome)

Set type: small molecule perturbation
Association: gene-small molecule perturbation associations by differential expression of gene following small molecule perturbation
Measurement: gene expression by L1000 assay

Increased expression (2):
- ANO10 (anoctamin 10)
- GPATCH8 (G-patch domain containing 8)

Decreased expression (9):
- PUF60 (poly(U) binding splicing factor 60)
- MT1X (metallothionein 1X)
- BPHL (biphenyl hydrolase like)
- FOXJ3 (forkhead box J3)
- SCRIB (scribble planar cell polarity protein)
- SLC52A2 (solute carrier family 52 member 2)
- CDC20 (cell division cycle 20)
- ASPA (aspartoacylase)
- ZNF16 (zinc finger protein 16)
